# CPC001 HA1E 6H-jak3 inhibitor ii-10.0

Organism: Homo sapiens
Source: Enrichr library LINCS L1000 Chem Pert
Set type: genes differentially expressed after treatment with a drug or compound
Resource: https://clue.io/

Up-regulated or higher (56):
ABCA1 ACO2 ACSF2 AKAP13 ANP32A ARG1 ARHGAP12 ASRGL1 AURKA BHMT2 BMP7 CACNA1G CBLL1 CDC14A CDH3 CDV3 CENPN CEP76 CNPY2 CPD CYP1A2 CYP2W1 DNAH9 DYNC2LI1 ECD
EHD2 EPS15 GNA15 HSD17B11 HSP90B1 IFT122 IGHMBP2 IL17RC JUN L1CAM MACIR NCAPD2 NPDC1 NPHP4 PCBD1 PLCE1 PLSCR2 PRX RBM15B SLC29A1 SNCA SOD2 SPINK2 SQLE SRC
TANK TBC1D1 TCF12 TM4SF1 TRIM13 WASHC3

Down-regulated or lower (55):
- CLEC4M (C-type lectin domain family 4 member M)
- DSCR4 (Down syndrome critical region 4)
- ADCY2 (adenylate cyclase 2)
- DPYD (dihydropyrimidine dehydrogenase)
- EHBP1 (EH domain binding protein 1)
- DHRS2 (dehydrogenase/reductase 2)
- COBLL1 (cordon-bleu WH2 repeat protein like 1)
- ADAMTS9 (ADAM metallopeptidase with thrombospondin type 1 motif 9)
- ADSS2 (adenylosuccinate synthase 2)
- DRAM1 (DNA damage regulated autophagy modulator 1)
- TRMT5 (tRNA methyltransferase 5)
- CFLAR (CASP8 and FADD like apoptosis regulator)
- CENPC (centromere protein C)
- ARRB2 (arrestin beta 2)
- PSMC6 (proteasome 26S subunit, ATPase 6)
- EPB41L1 (erythrocyte membrane protein band 4.1 like 1)
- LYRM1 (LYR motif containing 1)
- HLF (HLF transcription factor, PAR bZIP family member)
- BCLAF1 (BCL2 associated transcription factor 1)
- GOLGA1 (golgin A1)
- CPNE3 (copine 3)
- CDK5RAP3 (CDK5 regulatory subunit associated protein 3)
- CDK2 (cyclin dependent kinase 2)
- AKR1C1 (aldo-keto reductase family 1 member C1)
- CEP135 (centrosomal protein 135)
- GCAT (glycine C-acetyltransferase)
- CPS1-IT1 (CPS1 intronic transcript 1)
- ESS2 (ess-2 spliceosome associated protein)
- CRYZL1 (crystallin zeta like 1)
- RPP38 (ribonuclease P/MRP subunit p38)
- ACSBG1 (acyl-CoA synthetase bubblegum family member 1)
- PTPN1 (protein tyrosine phosphatase non-receptor type 1)
- BTC (betacellulin)
- DMAC2 (distal membrane arm assembly component 2)
- CENPM (centromere protein M)
- CHD7 (chromodomain helicase DNA binding protein 7)
- CLDN7 (claudin 7)
- EML3 (EMAP like 3)
- CNPY2 (canopy FGF signaling regulator 2)
- ASAP3 (ArfGAP with SH3 domain, ankyrin repeat and PH domain 3)
- ESRRA (estrogen related receptor alpha)
- PLSCR1 (phospholipid scramblase 1)
- HLA-DMA (major histocompatibility complex, class II, DM alpha)
- DNAL4 (dynein axonemal light chain 4)
- NFE2L2 (NFE2 like bZIP transcription factor 2)
- ERN1 (endoplasmic reticulum to nucleus signaling 1)
- RLBP1 (retinaldehyde binding protein 1)
- HHEX (hematopoietically expressed homeobox)
- PVRIG (PVR related immunoglobulin domain containing)
- ERBIN (erbb2 interacting protein)
- NRG1 (neuregulin 1)
- AP1M2 (adaptor related protein complex 1 subunit mu 2)
- CPS1 (carbamoyl-phosphate synthase 1)
- ARHGAP15 (Rho GTPase activating protein 15)
- COL8A1 (collagen type VIII alpha 1 chain)
